# Identifying cell surface proteins binding the SARS-CoV-2 spike protein in A-375, SARS-CoV-2 Spike-RBD 50.0 µg/mL

Organism: Homo sapiens
Source: BioGRID ORCS
Library: Surfaceome CRISPRa library (Song, 2022) (CRISPRa, activation, dCas9)
Format: Pool, positive selection
Genes scored: 6891
Analysis: Log2 Fold Change (L2FC)
Hit criterion: Score.1 (Log2FC) > 1.0 AND Score.2 (Log10 (p-value)) > 5.0
Study: Song J (2022), PMID 36228039

A focused Surfaceome CRISPRa activation screen was carried out to identify cell surface proteins binding the receptor-binding domain (RBD) of the SARS-CoV-2 spike protein. The CRISPRa screen identified human LRRC15 as a novel inhibitory attachment factor for SARS-CoV-2 entry. (Replicate 1  screen)

Hits (2):
- ACE2 (angiotensin converting enzyme 2): Log2FC 1.97
- LRRC15 (leucine rich repeat containing 15): Log2FC 1.49

Cells: A-375 (Melanoma Cell Line)
Setup: SARS-CoV-2 Spike-RBD exposure, 30 Minutes, SARS-CoV-2 Spike-RBD 50.0 µg/mL
Phenotype: protein binding
